Organism: Homo sapiens
Source: Enrichr library Diabetes Perturbations GEO 2022
Set type: genes differentially expressed in disease samples or models against controls
Resource: https://appyters.maayanlab.cloud/#/Gene_Expression_T2D_Signatures

Down-regulated or lower (189):
SLC14A1, APBA1, STOX2, DGKG, MYL1, LDB3, PCDHB7, TNNC2, GDAP1, ZC3H6, TMEM91, NPFF, GLDN, INSRR, CLDN19, BHLHE41, RAD51AP1, PHEX, ABCG5, BEAN1, MYH2, GCM1, PLA2G4B, GADL1, FABP3,
HOXB1, LENEP, AP1S3, TNFAIP6, HS3ST4, ITGB6, TBATA, SCN3A, MYL3, GRK1, CTCFL, UNC13C, SIX1, CLIP4, FNDC5, IGFLR1, SEMA4G, SLITRK2, IGSF23, CFAP77, PRUNE2, COL4A3, SATB2, SYT11, PLIN1,
CALB1, MAP3K1, TNFRSF4, INSM1, GCNT3, MYH4, DPYSL2, LRRC27, VWCE, GLB1L2, TTN, CMYA5, ADRB3, PLPPR2, CKM, TCF7L2, GPR37, MID1, TNNT3, PPP1R3G, GPR45, MYBPC2, VWA5B2, ACTA1, SLC35F1,
HRK, UGT1A8, PBX4, MLIP, PIWIL4, APOBEC2, GNAZ, RGS17, PP2D1, SERPINB13, HOXA7, CACNG4, PLAU, TTLL2, PLPPR4, AK9, TTK, GABRB1, NFIA, SP8, EBF1, SYCP3, CORO6, SAPCD1, IGF2BP2,
TCAP, TULP1, SCN8A, RNF222, PLD5, FAM25C, PRSS22, ACTN2, PRKG2, FAM163A, TMEM255A, FAM193B, MAS1, CEACAM3, CASQ1, AHDC1, KATNAL2, NCAM1, NKX6-1, KLHL32, RPGRIP1, GABRA2, MYLK4, APOL6, CYP46A1,
NMRK2, ANK1, SHANK1, NPFFR1, PRR22, MUC6, SYPL2, SASS6, MYH1, CCDC116, ASPG, MB, GATA3, XKRX, TRIM72, PDE6A, FHL3, PDZD9, KIF18A, SOBP, POU1F1, COL27A1, PRDM16, SLN, MYBL2,
CLK1, RASSF4, RTL1, SLC6A1, CHRNA4, SYN3, EPHA5, SLC13A1, MC1R, SAP25, ECHDC2, PECAM1, STC1, MYH7, HRC, RORB, LRRC7, DOCK10, SCN2B, KLHL31, ATP2A1, LGALS4, NCAN, DLX6, PLN,
HOXD9, GRIN2A, TRDN, GPX5, FGF9, PIF1, TNNI2, WDR17, UGT2A2, MIIP, PRIM2, TSGA13, CHRNA1, NLRP6

Gene set: GSE150679 CdCl2 F Postnatal 42D Mm Liver
Study: GSE150679
